# estradiol GSE48989 mcf7:353

Organism: Homo sapiens
Source: Enrichr library MCF7 Perturbations from GEO
Set type: genes differentially expressed in MCF7 cells after a perturbation
Resource: http://www.ncbi.nlm.nih.gov/geo/

Up-regulated or higher (284):
ITGA1 RIOX2 SLC39A8 BCOR ELOVL2 SIAH2 MICA AFG2B CDC45 ADA TIFA E2F7 POC1B-GALNT4 AUTS2 RBP7 MGAT2 POLE2 ZNF586 FKBP7 LINC00052 PDCD2L HELLS CELSR2 KLRK1 STIL
MGP ESCO2 PEX3 TPD52L1 DSCC1 SUV39H2 NEIL3 SLIT3 BTC GEM SOX15 ASB13 MAGOHB RASGRP1 TACC3 MNS1 RABEPK BCL2 RARA HTR1E JPH1 RERG TMX2 MND1 EIF2B3
CA12 BRCA2 CBFA2T3 KIF18A MANEA NAV2 TRIP13 NAT9 BNIP3 NOP56 SUSD3 PUS7 NUP107 MOCS2 PDZK1 IGFLR1 GAL TMPRSS3 GMNN ABAT MPHOSPH9 VXN UBE2T BCS1L MTHFD1L
FAM167A SGK3 CENPU COL12A1 GLA NUDCD1 PNP GINS2 MCM6 WIPF1 HEG1 FBXO5 RTKN HSPB8 RGS22 GPAT3 HPRT1 NECAB1 GAB2 RUMY4 SNORD116-23 HEY2 SLC25A33 DUSP7 RGN
STC2 OR13A1 BTN1A1 RAPGEFL1 CAP2 SKP2 EGR3 FJX1 WDR3 PRSS23 TBC1D19 ENDOD1 CDC14A FABP5P3 ARHGAP26 SLC7A11 ODC1 MYC ITGB3BP WDR62 ZEB2 TMEM38B ZNF876P ADO GAS2L3
TXNDC12 RAB31 CALML4 MARS2 SLC7A5 ADCY9 CCDC7 VAV3 FIGNL1 PCP4 C1QTNF6 JAM2 MICB VEPH1 SEPTIN4 IL20 NOS1AP RBBP8 NOX3 TAF4B AREG SCG3 CMSS1 BMPER TET2
CEP85 PGR TTPAL KATNAL1 PBK GASK1B SFXN2 NUDT5 FUNDC2P2 NPY1R LIMS3-LOC440895 CGAS MIMS1 RET PCNA TMEM164 E2F1 ATAD5 NDUFAF4 SKA1 DDIAS SGO1 GREB1 APBB1IP NEMP1
DSCAM CCNE2 DTL GEMIN4 TIAM1 HAUS1 RFC4 MIR503HG EEF1E1 SNORA8 NRM INTS7 SYTL5 CCDC51 PPP2CB ADAT2 CDCA7 SNORD6 BMERB1 TEX30 MOCOS CDC6 MRPL1 RPP40 MELK
FRK CCDC15 ALOXE3 BUD13 IMPDH2 ZBTB24 USP17L6P FHL2 CHEK1 SEM1 LINC00173 GRPR FOCAD EZH2 GPR68 CXCL12 SLC66A2 SLC25A52 SCUBE2 BLM PCDHB4 PKIB ARHGAP11A C5AR2 CCDC86
SLC29A1 FARSB ANKRD36C APOLD1 TIPIN RBM24 CENPA MAD2L1 UCK2 MCM8 XYLB WDR4 SPIN4 PACC1 NR5A2 EXO1 MUC5B SLC2A8 MCM10 VEGFA BIRC3 MYBL1 MTAP ITGA2 SLC26A2
SLC16A1 ZNF695 TFF1 PLD6 OBSCN MTERF3 OR10J1 SNORD13P1 PDSS1 GALNT4 NEU3 LTB4R2 MYB NETO2 FAM111B PAK1IP1 SLC7A7 IGSF1 GJA1 CENPK CENPW BRI3BP DHRS2 ORC1 SASS6
SCIN CDH26 WDR76 LUM SLC25A15 PFKP INPP5F KIF2C ABHD3

Down-regulated or lower (316):
ACSS1 ADAMTS20 AIP ALAD ALDH3B2 ALDH4A1 ALDOAP2 AMOTL2 ANKMY2 AP2S1 APOBEC3B APOL2 AQP3 ARF1 ARHGAP1 ARHGAP29 ARHGEF37 ARPC1B ATF6B ATP2A3 ATP5MC2 ATP6V0A4 ATP6V0B ATP7B ATP8B2
BCAP31 BCAS1 BCL2L1 BCL6 BCL9L BLNK BMF BSG BST2 BTG2 CA4 CAPN1 CAPN5 CCDC134 CCNF CD151 CD2BP2 CDNF CEACAM6 CELF4 CERCAM CFL1 CGN CHMP1A CHRM3
CIRBP CITED2 CLDN3 CLDN4 CLIC3 CLN3 CMYA5 CNN2 CNPPD1 COLEC10 COMT COQ4 CRABP2 CRIP2 CRISP3 CRTC2 CRYL1 CSRP1 CST3 CTDSP1 CTNND2 CXCR4 CYB5R3 CYBA CYP4B1
CYP4Z2P DCX DDAH2 DIP2C DLGAP1 DNAH7 DUSP4 DYNLT5 ECH1 EFNA1 ELF3 ELOB ELOF1 ENPP3 EPAS1 ERBB2 ERBB3 ETV3 FAM124B FAM53C FAU FIS1 FRMD6 GAB1 GABBR2
GABRP GALNT10 GCDH GFOD2 GGA1 GLMP GPR37L1 GRHL3 GRIK1-AS1 GRN GSTM5 GUK1 GUSBP1 GUSBP15 GUSBP9 H1-4 H2AC18 H2AC20 HBP1 HECTD3 HILPDA HLA-C HLA-G HLA-L HMG20B
HRH2 HS1BP3 HSH2D HSPA1A HSPA1B ID3 IER2 IER5L IFI35 IFI6 IFNE IGDCC3 IGFBP3 IGSF3 IL1R1 ING3 ING4 INGX ISG15 ITGB6 ITPA JMJD8 JUNB JUP KRT35
KRT80 KRT81 L1CAM LAMTOR1 LAMTOR4 LASP1 LDOC1 LGALS1 LIMCH1 LINC00328 LINC01000 LMCD1 LRP1B LSS LUZP2 LY6E LYPD4 MAML2 MEF2D MIDN MIF MINDY1 MIR492 MIR99A MIR99AHG
MLF2 MOSPD3 MUC3B MXD4 MYADM MYLIP N4BP3 NAA38 NAGK NAPA NDRG1 NDUFB7 NEDD9 NUDT8 OSBPL7 OSR2 OVOL1 P2RY6 PACSIN3 PBX2 PCGF2 PCSK6 PDK4 PGLS PHOX2A
PHPT1 PIK3IP1 PLEKHG6 PLEKHM1P1 PLPP2 PLXNB1 PPDPF PPFIBP2 PPP4R4 PRORY PRSS55 PSCA PSENEN PTMS RAB3D RABAC1 RAC2 REEP4 RHOC RIPOR1 RMND5B RMRP RNF144B RNF5 RNF5P1
RPL8 RPPH1 RPS6KA5 RXRA S100A14 S100A16 SALL4 SASH1 SCARNA6 SCRN2 SEMA4A SEPSECS SGCG SH3BP4 SHISA2 SHISA5 SIL1 SLC16A13 SLC26A3 SLC37A1 SLC39A7 SLC44A2 SLC4A8 SLC5A6 SLC67A2
SLC7A8 SMA4 SNAI1 SNHG32 SNORA14A SNORA70F SNORA71A SNORD103B SNORD41 SNX17 SPDEF SPRYD4 SQSTM1 SSC4D SSNA1 ST3GAL4 ST6GALNAC5 STRA13 SUOX SYNGR2 TACSTD2 TAX1BP3 TBC1D12 TCF25 TEKT2
TENM1 TERC TGOLN2 TIMM17B TM4SF18 TMC5 TMEM150A TMEM163 TMEM205 TMEM208 TMPRSS2 TMUB2 TNFRSF12A TNK2 TNS3 TOB2P1 TP53INP1 TRAM2 TRMT44 TSPAN1 TTLL9 UPK1A UPK2 UPK3B UQCR11
URM1 WBP1 WBP2 WDR83OS WDR97 WDTC1 WWOX XRCC1 YPEL3 ZFP36L1 ZFP36L2 ZFYVE1 ZIC3 ZNF385A ZNF467 ZNF704

Study: GSE48989
